# HTATIP (DataSet_03_131)

Organism: Homo sapiens
Source: KnockTF
Method: differential expression after knockdown or knockout of a transcription factor or cofactor; direction is not given

Most changed genes, in the source's order (500):
PEG3, RND3, NPAT, SLC26A2, AKAP12, MSMO1, SYNJ1, PCDH11X, NAIP, EP300, LIFR, ACP3, TRAM2, IGFBP3, CDC27, PA2G4, RELN, ZIC2, EXTL2, RBAK, CHD8, KLF10, ACTN4, RASA1, MAZ,
SORD, SS18, ARHGEF12, SERPINB5, CITED2, CPSF6, ZZZ3, NCOA4, STXBP1, ADSS2, KLK4, SI, ATP2B1, APOD, ABCC1, ID2, ZNF195, KAT2B, SMARCD1, DSC2, TUBGCP3, STK39, MAPK6, SRSF2, PIK3CB,
EIF2S3, ZNF318, TCF7, CTNND1, UGDH, CAPRIN1, USP10, USP14, UBE2V1, PTK2, KDM3A, PPP3CB, MME, VCL, GHR, CBLB, LRBA, NRF1, JUP, HS3ST1, TMPRSS2, OTUD4, EIF5B, PRKAR2B, DSP,
ABHD2, MEST, FBXO38, NFIX, LRRC14, IPO5, ST6GALNAC1, SSBP2, PIK3R1, ME2, PTPN11, POLR2A, GABRB3, INSIG1, ARCN1, RHOB, CDK4, LAMC1, MAP3K8, ABR, MSH3, SREBF2, KAT7, IDE, NSD1,
MATN2, EIF3I, PACSIN2, PTEN, GLUD1, DTL, KDM5D, ALDH1A3, KRT8, CDK8, PATZ1, RAB6A, HTATIP2, SEC24A, ACTR3, SNRK, ABCC4, GCH1, ENPP5, CLDN12, RIPK1, PPIB, HOXC13, TARBP1, SORT1,
EPS8, MRPS27, PIAS1, PRKD1, MPHOSPH9, ATP11A, SMAD7, SUSD6, CPD, NCOA7, ZFX, RAD9A, NCOA3, CRY1, ESD, CDKN1A, RNF6, NCOR1, SNX19, CARM1, GPI, AMIGO2, GSK3B, HSD3B1, UBE2E2,
DYRK1A, ETV1, PPP2R2A, TARP, AGR2, SLBP, PRDX3, DNM1L, PAK2, COL5A2, PPM1K, ZSCAN26, ACSL3, TFG, SPDL1, LRRC31, IDI1, CD302, SNX25, LCP1, ADD3, MKLN1, RCN1, IFNGR2, PLCB4,
ALDH2, PHYH, COPS2, SMARCC1, CCNF, PMS1, BTD, HNRNPF, H3C10, SMC6, H1-0, SLC38A2, LSS, ARID1A, DHCR24, UBE2G1, FERMT2, AGL, GOLIM4, FAS, NSF, RHOH, TRPM8, MANEA, MOCOS,
NAT1, BMPR1B, NFKB1, KIF20A, FN1, HSD17B2, IDH1, INPP5A, TBP, PTPA, HLTF, WWP1, ST13, ACTG2, RBMX, BAZ1A, ACO1, THOC1, QSOX1, RHOU, FYRD1, TFRC, NCOA2, SYTL2, MYC,
FBXW2, CSTB, ADAMTS1, TRIM36, MTDH, ITGAV, ST7, DDX5, SCNN1A, PAM, CCNA2, NUP58, HIVEP3, WWTR1, MXI1, ARHGAP11A, PLA2G4A, WDR77, NRIP1, PIAS3, FKBP5, KCNAB3, UAP1, PDLIM7, KLF4,
CCL5, COLEC12, SIRT1, ITGA3, CLK2, VPS41, TGIF1, IRF2, RAD50, SDC4, FOS, UBE3A, TSNAX, ERI2, ADARB1, ACAD8, INPP4B, HMGCR, NCK1, TRIP4, XBP1, PNRC1, TMEM39A, EAF2, KDM5B,
KTN1, COL4A1, GNAQ, NFIA, RHOA, WASF3, FMO5, YWHAZ, GCLM, RELA, EXT2, ATF3, MAP4K5, PYGB, SLC15A2, AKAP13, EHMT2, CYP51A1, PDIA5, CLGN, TAF1, RNF4, PTPRR, KDM5A, PCSK6,
PBX2, AKR1D1, GRB2, APC, SVIL, DDO, PPFIBP1, HSD17B12, STS, RAD54L2, PSMA5, EXT1, TWF1, SART3, EGFR, PSMA1, RNF14, SRCAP, HIP1, LAMA4, ZNF148, NR2C1, CCND1, ATP2A1, ABI2,
HERC3, MAPK8, PDE7A, FKBP4, ACADM, ADAM9, YWHAH, ALCAM, NPPC, FLNA, MAPT, NPC1, SEC14L1, AKR1C1, APP, AZGP1, CLCN3, PRIM1, ACVR1, CA12, UGT2B15, ECM1, AATF, PTPRM, CYP11A1,
TNFAIP3, SSR3, HSD17B4, TOB1, KHDRBS1, INHBB, VAPA, RAB4A, FUCA1, PRKACB, CYP3A4, ADH5, JUND, ARRB2, JUN, ARF6, SMAD3, ATAD2, MAPKAPK3, SLC16A6, STAT3, GALNT1, PSPC1, STAM, CCNC,
TLE1, SMPD1, TRIM68, ERGIC2, FBXO7, KLF5, BARD1, PURA, NCOA6, TRIM35, IMPA1, NONO, EFCAB6, RRP7A, JADE2, PRKAR1A, PLPP1, LPP, RANBP9, MX2, TIA1, TNFAIP8, C1orf116, HSD17B6, DNAJC3,
PITPNB, LAT2, TCF4, PTPN9, ZNF174, ODC1, BPTF, GDI2, BMPR1A, PAWR, ANKH, MLLT3, IQGAP2, SMARCA1, RNASEL, HMGCL, RNF2, ST3GAL1, TBC1D1, TUSC3, FLOT2, ERO1A, DHPS, HEY2, HELZ2,
SEPTIN7, SOCS2, GNAI2, PKN1, CUX1, COPS7A, AFF3, GGCX, RPLP0, CYP17A1, TOB2, SUCLG1, CYP27B1, UXT, ATF6, SMARCAD1, KYNU, IDH3B, MEIS1, PIAS2, AFF1, JADE3, KDELR3, F2RL1, EFNA5,
ATP6V1A, HADHB, ZNF267, CYP1A1, HES1, EPHA3, HERC1, GCA, TACR3, ARHGDIA, GOT1, RPAP3, TIGD1, DYNLT3, MTHFR, EPHB4, GET1, ROR1, EXO1, NELFCD, CLDN8, C1orf21, GEM, C1D, ZNF76,
ANP32A, CRYZ, MID1, HPRT1, IFIT5, YY1, MRPL39, TSG101, CAMKK2, CRAT, SMS, DNAJB1, SRP19, COX5A, HOMER2, GOLPH3, SRA1, DCAF6, ZNF77, PGC, TMF1, SOD3, PXN, ZNF211, NEDD4L
